# AK4

Organism: Homo sapiens
Source: CM4AI KOLF21J CRISPRi Gene Perturbation Atlas, Harmonizome

Up-regulated genes (223):
ABCB11 ACTR3B ADAMDEC1 ADGRE2 ADGRV1 ANKRD23 APBB1IP ARSF ASPSCR1 ATG2A BCL2A1 BICD2 BLOC1S6 C15orf62 C2orf66 C5 C7orf57 C8orf74 CA8 CASTOR2 CATIP CBFA2T3 CCDC88B CCDC90B CCDC9B
CD274 CDHR4 CEACAM6 CENPE CFP CHRM2 CHRNB3 CIDEA CIMIP6 CMPK2 CMTM5 CNGB1 COMP CRIP1 CTXN2 CXorf58 CYLC2 CYP3A4 DBH DBX2 DDX50 DDX53 DEFB108B DFFA DIO3
DNAAF6 DNAJC5G DNM1L DNM2 DRC11L EBF2 EBLN1 EFCAB12 EGR2 ENSA EOMES EPB42 ERICH6B ESAM FADS6 FAM240C FAM9B FBXO36 FEZ2 FGFBP2 FIP1L1 FOXL1 GALNT13 GALNT5 GBA3
GCC2 GGT5 GIMAP4 GJA3 GK3 GNG5B GPR151 GPRC6A H2BK1 H3-5 H4C14 HAMP HBZ HES2 HES3 HGD HGFAC HHEX HMX3 HNF4A HSD17B11 IGFL2 IL10RA IL31RA INTS8
KCNK16 KIF4B KL KLF14 KLHL33 KLK6 KRT3 KRTAP4-1 LCE1E LHX2 LHX8 LIMS4 LPA LPO LRG1 LRIT3 LUZP4 MAS1 MATN2 MCHR2 MPP4 MRGPRX3 MS4A4A MUC5B MYEF2
MYOM3 NDST4 NHERF4 NLRP9 NOTCH2NLR NPIPB9 NPY2R NRBP1 NTRK2 NUGGC OR2A25 OR2A42 OR52E4 OR52N4 OTUD6B OTUD7A PATE2 PAX7 PCDHB7 PDIA5 PHGR1 PHYH PICALM PIP PITX1
PLA2G1B PLAAT2 PLN PLXDC1 PNLIPRP1 PPP1R3G PPP2R3A PRLH PRODH2 PRPSAP1 PRR4 PRSS38 PSG3 PSG9 PTP4A1 PTPN13 PTPN2 PYGB RNF113B RRAD SCAPER SECTM1 SENP3 SERPINA11 SERPINB11
SGPP2 SIGLEC6 SIX3 SKOR2 SLC10A5 SLC19A1 SLC25A41 SLC5A1 SLC6A17 SLCO1C1 SMIM32 SNAI3 SOX17 SP140L SPDYE11 SPDYE6 SPIB SPINK14 SPINT3 SRPK3 SVOP SYDE1 TAF10 TAF8 TBC1D21
TBC1D26 TBX3 TEX19 THRSP TLDC2 TRAF7 TRIM22 TSPAN1 TXNDC8 TYRP1 UNC13C UROC1 USP17L1 UVSSA VPS13A VWA7 VWC2L WDR64 WFDC13 ZACN ZNF503 ZNF556 ZP1
